# NVP-BHG712_A-172

Organism: Homo sapiens
Source: Harmonizome dataset Tahoe Therapeutics Tahoe 100M Perturbation Atlas
Set type: drug perturbation
Association: gene-drug perturbation associations by differential expression of gene following drug perturbation
Measurement: gene expression by RNA-seq

NVP-BHG712 perturbation in A-172 cell line (Tahoe Therapeutics)

Increased expression (100):
PODXL, IGFBP3, CDH13, NDRG1, AKAP12, HSP90AA1, LOC112694756, ABL2, ADAMTS6, LMNA, EGFR, TRIO, SLC39A11, ANKRD11, AHNAK2, BHLHE40, EIF4H, IGFN1, CSTB, FN1, FLNA, HNRNPH1, HNRNPA2B1, COL5A1, PLEC,
ACTG1, ITGA3, CENPF, HDAC9, MAP1B, KCNQ5, PALM2AKAP2, CAVIN1, S100A11, RPL35A, LRRFIP1, TMSB10, RPL37A, AP2M1, RPS6KA2, TUBB4B, DIRAS3, PBX3, DDIT4, EFNA5, PLXNA2, PRSS23, TPM3, ZC3HAV1, TPM4,
CCND1, RPL36, PRRC2C, RACK1, HSP90AB1, ALCAM, LDHA, PFN1, KLF6, MPRIP, RPS19, ISG15, MACF1, IFIT2, SH3KBP1, ZMIZ1, IFITM3, SEPTIN7, RPS3, RPS17, EEF2, FTL, SEC61G, GADD45A, FSTL1,
TMSB4X, ANKRD1, PRKAG2, GBE1, SPDL1, DSPP, RPL12, GNPDA1, SRRM2, RPS12, HS3ST3A1, COX4I1, SF3B1, HERPUD1, ENO2, LOC102724023, IGF2BP2, RPL27, CDC42EP3, BAZ1B, PPP1R15A, TPI1, EIF4G1, SIPA1L3, TBCA

Decreased expression (100):
GAPDH, UBC, SPARC, FBN1, COL3A1, DCBLD2, COL1A2, FNDC3B, COL5A2, LOX, SOD2, SCD, OGA, CD99, DLG1, DPYSL3, CD44, PLAT, AUTS2, SERPINE2, STC1, SBF2, AHNAK, IQGAP1, AKT3,
PSD3, LOXL2, ZBTB20, GPC6, APP, PHLDA1, P4HA1, ATP13A3, TFPI, S100A10, SETD5, POLR2A, UAP1, NHS, DHRSX, COL8A1, PARP14, KIFAP3, NT5C2, VMP1, DENND5A, USP34, NAP1L1, DSCAM, PTMA,
GLG1, MARCHF6, KDM3A, TXNIP, SH3BP5, SLC22A23, CLU, ITGB1, ADAM17, MARCKS, SDK1, PRKD3, WTAP, WWTR1, ARL15, RPS27A, SDC4, HIP1, PCBP2, TNFRSF10B, TMOD1, SSBP2, SERPINE1, CLIC4, MAP4,
FUS, EPAS1, ARB2A, TAOK1, COPA, MMP12, XPO1, CTNND1, METTL15, ELL2, NFKBIZ, GLS2, ARL4C, KLHL24, WDFY1, MYO9B, P4HA2, ANKRD10, TNIP1, RICTOR, MAP3K2, MTSS1, FRMD5, PHC3, GLIS3
